# 6-Aminochrysene

Organism: Homo sapiens
Source: Enrichr library Proteomics Drug Atlas 2023
Set type: proteins whose abundance changes after treatment with a compound
Resource: https://www.nature.com/articles/s41587-022-01539-0

Up-regulated or higher (146):
ARHGEF4, MUTYH, RMND5B, HELQ, ZNF740, ICOSLG, TFAP2A, LAMP2, AGAP1, CRELD2, MPZL2, HBA1, ZDHHC2, IL13RA1, PXMP4, ABHD4, ZBTB44, TRIB3, CAPN15, ANKRD12, NDUFA11, MGST1, SIGMAR1, ZNF436, SSNA1,
COQ6, MYPOP, JADE2, CCDC14, MFAP3L, BCL2L12, SLC25A14, SH3YL1, PLIN2, ZC3H14, TMEM181, MCOLN3, FYRD1, UPP1, TMEM59, ZNF628, PCLO, ZNF581, CDK10, SLC44A2, ZNF544, SULT1A3, EYS, ARHGEF6, SLFN5,
CEP72, GDF15, OGG1, ALAS1, COQ5, HMCN1, RXYLT1, H1-0, MARK4, NTSR1, MTSS2, GALNT6, HNRNPK, BCCIP, RAD51B, GPT2, PCK2, CDIPT, DENND3, USP43, PLXNB1, ACAP3, IFIH1, VGF, CACNA1E,
MAPK8IP3, COQ3, CCHCR1, NIPSNAP3A, TREX1, DRC4, NUDT6, CYCS, HKDC1, CD320, MTX2, ABCC2, BACE2, OSBPL2, ATP9A, SULT1A1, FAM120C, GPBP1L1, RETSAT, IBTK, ANKRD46, FBXL17, BBS10, NIBAN1, GHITM,
PKD2, TSPAN33, FGF19, MYO9A, ATF1, PCYT1A, TMEM87B, SLC25A28, PDE5A, SYTL1, MIEN1, FAM241B, SLC31A1, ZFHX4, FAM221A, ATP2A1, AP1AR, DCUN1D4, MAGEE1, DBNL, RINL, IFIT1, IRX4, H1-4, PLD6,
SPATA20, ASF1B, USP27X, MORC4, NAAA, LSM5, PLK4, PUS10, UBLCP1, MAP3K12, HOMER3, SLC38A10, PRXL2A, MYH1, PPP4R4, IGFBP6, CERK, ZNF483, ENKD1, SEPTIN4, LRP11

Down-regulated or lower (146):
PHF13 GINS3 CHST3 SLCO4A1 MAN2A2 APOBEC3D KLHL15 NR2F6 ZDHHC6 MICA ZIC2 BRCC3 ABHD17C WWC3 THAP11 TEP1 CLEC16A CPTP SLC9A1 SLC38A5 SNCA CYB5D2 C1QTNF3 STK17B ARL4A
MICOS10 ZRANB1 TMEM135 WDFY2 MAPKBP1 ZNF791 PECR GPATCH3 G2E3 NOTCH3 PROSER1 PLCB4 OSCP1 LPIN1 LRP6 ZNF670 CPA4 FAR1 PROS1 SBSN FDFT1 LRRFIP1 KCNK1 TRMT61A CD276
RUNX3 ZFP64 HMGCR ZNF239 NFAT5 BAIAP2 IFT70B AZGP1 CRIPT IL6ST HTT PRDM2 PPP1R3D TRIM5 GID8 ATMIN RNF139 MON1A EPB41L5 ARSB NUDT16 ZDHHC12 ANGPTL4 TIMP2 PTRHD1
TTLL4 TRIB1 FUNDC1 KLF5 SEC14L1 B3GALT6 PPP1R15B FADS1 JPT1 KCNN4 B4GALNT1 NR4A1 VWA5B2 RCOR1 TNIP2 PIH1D1 SARDH TRIM23 IDI1 MSMO1 PMFBP1 ZNF696 ZNF697 DEPDC5 AAMDC
FCHSD1 SMURF1 ZNF397 PRAME ZNF428 MT1F PSMC1 ACTBL2 HSPA12B ZNF430 FAM117A FAM53B SUMO1 DEGS1 PRXL2C SYTL3 PLEKHM1 ZNRF2 CLASP1 SF1 IP6K2 SGTB POTEE ARNT2 FASTKD3
SET SETD9 MICB GSTA1 ITFG2 IRF7 ABCB1 CDCA4 CKS2 RNF126 RAB11FIP4 NPHP3 MBIP ARID3A FAAP24 HMGCS1 FAM110C ISG20 YIF1A NFKBIL1 RHBDD2
